Set: CPC018 SKB 24H-BRD-K60690191-10.0
Species: Homo sapiens
Database: Enrichr library LINCS L1000 Chem Pert
Set type: genes differentially expressed after treatment with a drug or compound
Resource: https://clue.io/

Up-regulated or higher (37):
ABHD2, ACSBG1, ADRA1A, AHNAK, APBB2, ARHGEF6, ARID1A, ATP6V1E1, ATP8B2, BBIP1, BBX, BMP15, CDK10, CLDN7, COCH, CRYGC, CTNNA1, DHRS7, DR1, DTNA, DUSP6, EPS8L2, FAM50A, FGA, GAS2,
GTF3A, HAVCR1, HESX1, HOXA11, IGFBP1, IGLV6-57, ITIH3, MMP1, MYO1F, PPP2R2D, PRL, ULK2

Down-regulated or lower (54):
AAK1, ACAP1, ACO2, ADM, AICDA, ALDH9A1, ANXA11, AOX1, APOOL, ARSD, BMP2K, BMP3, BTBD3, C6orf62, CACNB1, CASP2, CCDC25, CCDC81, CCKBR, CCND1, CCR9, CDHR1, CDT1, CHIC2, CNOT7,
DCAF6, DNTTIP2, DRAM1, DRD1, EBLN2, EIF4B, EPAS1, ERLIN1, FTSJ1, H2BC8, HNRNPH2, IFT81, KBTBD2, KLF3-AS1, KRIT1, LDLRAP1, LOC100508797, MAP2K5, NALF2, NRF1, NRSN2, NUP133, PAGR1, PPP1R14B, RMC1,
RPAP1, TEAD3, USP1, WDR83OS
